# ZFP36

Organism: Homo sapiens
Source: Harmonizome dataset CM4AI KOLF21J CRISPRi Gene Perturbation Atlas
Set type: gene perturbation
Association: gene-gene perturbation associations by differential expression of gene A following perturbation of gene B
Measurement: gene expression by RNA-seq

ZFP36 ring finger protein.  (NCBI Entrez Gene Database, 7538)

Increased expression (207):
SCRT2, CHRND, TRH, ALOX15, SLC46A3, CRB1, PDYN, EPPIN, GABBR2, OSGIN1, CDH5, ALB, CXCL14, CALCA, TNFRSF19, WDR38, CCIN, RLBP1, NRN1, NDRG1, HLX, RASSF10, SIRPB2, OXT, TMCO5A,
AVP, UBE2NL, PMCH, TLDC2, DDX53, IL23R, TPRX1, PTK6, HBZ, OR10A3, SLC22A13, SSTR3, FHL5, NOTUM, CHL1, CX3CR1, SOWAHB, NUDT18, DHRS9, OR2A14, THSD8, CCN3, CCDC9B, STYXL2, TMOD4,
PTH1R, LTB4R2, CCER2, CATSPERH, PNLIPRP2, HTD2, CCN6, TBC1D3I, STRIT1, FAM240A, IFT70B, AKAIN1, ARMH2, GARIN6, JAML, AJM1, PNLIPRP1, MYH6, BLNK, CAPN8, C9, SBSN, GSC, PRR18, GLP2R,
CFAP45, PRRT4, IL1R2, DDTL, SPEM1, STX11, SPATA31C1, TMEM40, HTR3E, ARL14EPL, OR7D2, SDR16C5, ROPN1, ADGRG1, TAF7L, GTF2A1L, C20orf144, ASTL, CGB7, NPPA, PTPN20, KCNV1, CMTM5, SCNN1B, OTP,
OTOP2, TOPAZ1, AGR3, CALR3, MS4A7, C6orf163, TREH, ALDH3B2, F2RL2, CALHM3, GABRR2, IRGM, TBC1D10C, MAP3K19, NANOGNB, DRD2, ETNPPL, PCDHGA1, PCDHGA8, KLHL1, DNAJC22, FZD1, TBC1D28, ZFP57, ALOX12B,
FKBP1C, BIN2, PTPN7, TTC36, DRC7, BTG4, UPK1B, ART1, AOC1, GALNT5, ARR3, MNX1, WNT4, TRPM8, C5AR2, MYADML2, PFN4, GPR150, POTEE, CHRM1, CISH, ANKRD33, INSM1, HMGB4, MOG,
DYDC1, FBXO15, PLSCR2, TMEM268, GLG1, NDC1, HELZ2, C1QTNF12, ALPK2, ABTB1, HPD, TMEM61, CRYGB, RIPK4, RSPH1, FXYD3, SHC2, JUND, ACVR2B, TMEM132A, TRIM32, LTBP3, DISC1, BTK, MAGEH1,
SREK1IP1, UTP14A, MED21, PDIA4, FOXJ3, SNAPIN, SLC51A, KLF15, COPB2, PREX1, BCL2L14, RAC2, EIF3I, CPNE1, RNF38, UPF3A, PRTFDC1, MEGF10, CHST9, USP37, IGBP1, ECHDC1, LARGE1, CLIC1, SLC7A2,
ACOT13, USP2, ZNF233, PLAC1, HAS3, JMJD7, L3MBTL1

Decreased expression (108):
- SEPTIN4 (septin 4)
- SFXN3 (sideroflexin 3)
- TTC29 (tetratricopeptide repeat domain 29)
- H3C4 (H3 clustered histone 4)
- SERF1A (small EDRK-rich factor 1A)
- STBD1 (starch binding domain 1)
- KLHL29 (kelch like family member 29)
- TTBK1 (tau tubulin kinase 1)
- ABCG8 (ATP binding cassette subfamily G member 8)
- IDO2 (indoleamine 2,3-dioxygenase 2)
- VIT (vitrin)
- PAG1 (phosphoprotein membrane anchor with glycosphingolipid microdomains 1)
- SCGB1A1 (secretoglobin family 1A member 1)
- C9orf57 (chromosome 9 open reading frame 57)
- TNS1-AS1 (TNS1 antisense RNA 1)
- FRMPD1 (FERM and PDZ domain containing 1)
- GRM2 (glutamate metabotropic receptor 2)
- OTX1 (orthodenticle homeobox 1)
- NKX3-1 (NK3 homeobox 1)
- PIGZ (phosphatidylinositol glycan anchor biosynthesis class Z (Gwada blood group))
- TOMM20L (translocase of outer mitochondrial membrane 20 like)
- AZGP1 (alpha-2-glycoprotein 1, zinc-binding)
- SLC25A41 (solute carrier family 25 member 41)
- LILRB3 (leukocyte immunoglobulin like receptor B3)
- PIRT (phosphoinositide interacting regulator of transient receptor potential channels)
- UBXN10 (UBX domain protein 10)
- TP53TG5 (TP53 target 5)
- GDPD3 (glycerophosphodiester phosphodiesterase domain containing 3)
- MYZAP (myocardial zonula adherens protein)
- CRYBA1 (crystallin beta A1)
- C1orf105 (chromosome 1 open reading frame 105)
- ABHD15 (abhydrolase domain containing 15)
- ACP7 (acid phosphatase 7, tartrate resistant (putative))
- OPLAH (5-oxoprolinase, ATP-hydrolysing)
- ERFE (erythroferrone)
- ARID5A (AT-rich interaction domain 5A)
- SERTAD1 (SERTA domain containing 1)
- CR1 (complement C3b/C4b receptor 1 (Knops blood group))
- IQSEC3 (IQ motif and Sec7 domain ArfGEF 3)
- CADM3 (cell adhesion molecule 3)
- ZNF136 (zinc finger protein 136)
- ZNF454 (zinc finger protein 454)
- AMIGO2 (adhesion molecule with Ig like domain 2)
- BTBD17 (BTB domain containing 17)
- MOSPD1 (motile sperm domain containing 1)
- GRIK2 (glutamate ionotropic receptor kainate type subunit 2)
- RHOT1 (ras homolog family member T1)
- SHOC2 (SHOC2 leucine rich repeat scaffold protein)
- WDR26 (WD repeat domain 26)
- RHBDD3 (rhomboid domain containing 3)
- CDCA5 (cell division cycle associated 5)
- LMAN1 (lectin, mannose binding 1)
- SEMA4A (semaphorin 4A)
- RTKN2 (rhotekin 2)
- DLL1 (delta like canonical Notch ligand 1)
- TM4SF18 (transmembrane 4 L six family member 18)
- SLC35G1 (solute carrier family 35 member G1)
- ECH1 (enoyl-CoA hydratase 1)
- NFKBIZ (NFKB inhibitor zeta)
- PAQR8 (progestin and adipoQ receptor family member 8)
- GHDC (GH3 domain containing)
- IL23A (interleukin 23 subunit alpha)
- FDX2 (ferredoxin 2)
- CUL7 (cullin 7)
- COX17 (cytochrome c oxidase copper chaperone COX17)
- GADD45GIP1 (GADD45G interacting protein 1)
- HSD17B14 (hydroxysteroid 17-beta dehydrogenase 14)
- IKBKG (inhibitor of nuclear factor kappa B kinase regulatory subunit gamma)
- FLT4 (fms related receptor tyrosine kinase 4)
- ZNF792 (zinc finger protein 792)
- GPHA2 (glycoprotein hormone subunit alpha 2)
- VWF (von Willebrand factor)
- IGSF6 (immunoglobulin superfamily member 6)
- RASD1 (ras related dexamethasone induced 1)
- HTR2B (5-hydroxytryptamine receptor 2B)
- ACCS (1-aminocyclopropane-1-carboxylate synthase homolog (inactive))
- LHFPL6 (LHFPL tetraspan subfamily member 6)
- SPATA18 (spermatogenesis associated 18)
- TFF3 (trefoil factor 3)
- CYP7B1 (cytochrome P450 family 7 subfamily B member 1)
- HBEGF (heparin binding EGF like growth factor)
- TGFBR3 (transforming growth factor beta receptor 3)
- ZGPAT (zinc finger CCCH-type and G-patch domain containing)
- MPZ (myelin protein zero)
- AMZ2 (archaelysin family metallopeptidase 2)
- ORMDL3 (ORMDL sphingolipid biosynthesis regulator 3)
- CACNG5 (calcium voltage-gated channel auxiliary subunit gamma 5)
- XNDC1N (XRCC1 N-terminal domain containing 1, N-terminal like)
- ZNF846 (zinc finger protein 846)
- PRR5 (proline rich 5)
- LRFN2 (leucine rich repeat and fibronectin type III domain containing 2)
- HACD1 (3-hydroxyacyl-CoA dehydratase 1)
- ADAM12 (ADAM metallopeptidase domain 12)
- MLIP (muscular LMNA interacting protein)
- UBE2W (ubiquitin conjugating enzyme E2 W)
- BCL2L1 (BCL2 like 1)
- DDX20 (DEAD-box helicase 20)
- RAB18 (RAB18, member RAS oncogene family)
- TANC2 (tetratricopeptide repeat, ankyrin repeat and coiled-coil containing 2)
- TLNRD1 (talin rod domain containing 1)
- IKZF1 (IKAROS family zinc finger 1)
- CTSK (cathepsin K)
- NFYA (nuclear transcription factor Y subunit alpha)
- POMT1 (protein O-mannosyltransferase 1)
- RAB33B (RAB33B, member RAS oncogene family)
- ITGAE (integrin subunit alpha E)
- CDC42SE1 (CDC42 small effector 1)
- GIGYF2 (GRB10 interacting GYF protein 2)
